Organism: Homo sapiens
Source: Harmonizome dataset LINCS L1000 CMAP Signatures of Differentially Expressed Genes for Small Molecules
Set type: small molecule perturbation
Association: gene-small molecule associations by differential expression of gene following small molecule perturbation
Measurement: gene expression by L1000 assay

Increased expression (65):
BAG3, TAGLN, RRAD, SERTAD2, DDIT4, CD9, ZFAND5, IL6, AKAP13, KLF9, CASP7, HMOX1, CDKN1A, PTN, DNAJB9, GCLM, IFI27, SLC3A2, DNAJB2, AKR1C2, CEACAM6, PELI1, MXI1, CD55, DDIT3,
GAREM1, H2BC8, SFTPA2, DDX3Y, GCLC, JUN, MMP1, JUND, DSP, TXNIP, NR4A2, TPSAB1, DUSP1, PPP1R15A, DNAJB4, KRT5, INHBA, ACKR3, IRS2, HSPH1, FOXO3, TFF3, CYB5A, KDM5D, ZNF331,
C6orf62, CXCL2, IER5, SQSTM1, P4HA2, SERPINH1, AKR1C1, AKR1C3, SERINC5, EYA2, SLC7A11, 1060P11.3, BAMBI, DNAJB1, HSPA6

Decreased expression (42):
- ACTN1 (actinin alpha 1)
- ARHGAP29 (Rho GTPase activating protein 29)
- ARHGDIB (Rho GDP dissociation inhibitor beta)
- BASP1 (brain abundant membrane attached signal protein 1)
- BUB1 (BUB1 mitotic checkpoint serine/threonine kinase)
- CAPNS1 (calpain small subunit 1)
- CCNA2 (cyclin A2)
- CCNB2 (cyclin B2)
- CD36 (CD36 molecule (CD36 blood group))
- CENPA (centromere protein A)
- CXCL11 (C-X-C motif chemokine ligand 11)
- CXCL9 (C-X-C motif chemokine ligand 9)
- DKK1 (dickkopf Wnt signaling pathway inhibitor 1)
- DLGAP5 (DLG associated protein 5)
- FXYD5 (FXYD domain containing ion transport regulator 5)
- ITGA3 (integrin subunit alpha 3)
- KIF20A (kinesin family member 20A)
- KIF2C (kinesin family member 2C)
- KPNA2 (karyopherin subunit alpha 2)
- KRT7 (keratin 7)
- LAMB1 (laminin subunit beta 1)
- LMO2 (LIM domain only 2)
- MARCKSL1 (MARCKS like 1)
- MCUB (mitochondrial calcium uniporter dominant negative subunit beta)
- MET (MET proto-oncogene, receptor tyrosine kinase)
- MLEC (malectin)
- OXTR (oxytocin receptor)
- PLAAT3 (phospholipase A and acyltransferase 3)
- PLK1 (polo like kinase 1)
- PODXL (podocalyxin like)
- POLR2I (RNA polymerase II subunit I)
- PTTG1 (PTTG1 regulator of sister chromatid separation, securin)
- RGS2 (regulator of G protein signaling 2)
- SPDL1 (spindle apparatus coiled-coil protein 1)
- STMN1 (stathmin 1)
- SUB1 (SUB1 regulator of transcription)
- TFF1 (trefoil factor 1)
- TFPI (tissue factor pathway inhibitor)
- TM4SF1 (transmembrane 4 L six family member 1)
- TOP2A (DNA topoisomerase II alpha)
- TSPAN4 (tetraspanin 4)
- USP22 (ubiquitin specific peptidase 22)

Gene set: BRD-A72180425_2-[(chloroacetyl)(4-methoxyphenyl)amino]-N-(2-phenylethyl)-2-thien-2-ylacetamide_PC3_6.0_h_10.0_um
